Organism: Homo sapiens
Source: BioGRID ORCS
Library: Toronto Knockout version 3 (TKOv3) (CRISPRn, knockout, iCAS9)
Format: Pool, negative selection
Genes scored: 18056
Analysis: DrugZ
Hit criterion: Score.2 (p-Value) < 0.001
Study: van der Weegen Y (2021), PMID 34108663

Hits (40):
- SACS (sacsin molecular chaperone): Z-score -10.7
- INTS12 (integrator complex subunit 12): Z-score -7.07
- SUPT4H1 (SPT4 homolog, DSIF elongation factor subunit): Z-score -6.87
- CNOT4 (CCR4-NOT transcription complex subunit 4): Z-score -6.74
- DHX35 (DEAH-box helicase 35): Z-score -6.66
- PPIL1 (peptidylprolyl isomerase like 1): Z-score -6.22
- LEO1 (LEO1 component of Paf1/RNA polymerase II complex): Z-score -6.08
- GPX4 (glutathione peroxidase 4): Z-score -5.68
- LMNB1 (lamin B1): Z-score -5.61
- CTR9 (CTR9 component of Paf1/RNA polymerase II complex): Z-score -5.33
- BRD2 (bromodomain containing 2): Z-score -5.19
- SMARCA4 (SWI/SNF related BAF chromatin remodeling complex subunit ATPase 4): Z-score -5.04
- SNAP29 (synaptosome associated protein 29): Z-score -4.87
- PAX6 (paired box 6): Z-score -4.74
- IGF1R (insulin like growth factor 1 receptor): Z-score -4.68
- PPIE (peptidylprolyl isomerase E): Z-score -4.68
- ARID1A (AT-rich interaction domain 1A): Z-score -4.56
- TBC1D7 (TBC1 domain family member 7): Z-score -4.26
- GSK3B (glycogen synthase kinase 3 beta): Z-score -4.05
- AAAS (aladin WD repeat nucleoporin): Z-score -4.01
- NELFE (negative elongation factor complex member E): Z-score -3.96
- PHF12 (PHD finger protein 12): Z-score -3.9
- MAP2K5 (mitogen-activated protein kinase kinase 5): Z-score -3.68
- TRIO (trio Rho guanine nucleotide exchange factor): Z-score -3.66
- INTS6 (integrator complex subunit 6): Z-score -3.65
- SNAP23 (synaptosome associated protein 23): Z-score -3.63
- FUBP3 (far upstream element binding protein 3): Z-score -3.6
- NELFA (negative elongation factor complex member A): Z-score -3.58
- FZR1 (fizzy and cell division cycle 20 related 1): Z-score -3.53
- SCAF8 (SR-related CTD associated factor 8): Z-score -3.52
- AHCTF1 (AT-hook containing transcription factor 1): Z-score -3.51
- RPRD2 (regulation of nuclear pre-mRNA domain containing 2): Z-score -3.5
- LMNA (lamin A/C): Z-score -3.48
- OR52W1 (olfactory receptor family 52 subfamily W member 1): Z-score -3.41
- RNF41 (ring finger protein 41): Z-score -3.31
- B4GALT5 (beta-1,4-galactosyltransferase 5): Z-score -3.3
- GALNT6 (polypeptide N-acetylgalactosaminyltransferase 6): Z-score -3.22
- PHF2 (PHD finger protein 2): Z-score -3.21
- SUPT6H (SPT6 homolog, histone chaperone and transcription elongation factor): Z-score -3.19
- TCEA1 (transcription elongation factor A1): Z-score -3.12

Screen: Cell essential genes in an ELOF1 KO background in HUES 62, Mutation: ELOF1 (ETG84337) KO
Hit genes show synthetic lethality with ELOF1 KO
Cells: HUES 62 (Embryonic Cell Line)
Setup: Timecourse, 12 Doublings, Mutation: ELOF1 (ETG84337) KO
Phenotype: cell proliferation
